Darolutamide_NCI-H1573
Homo sapiens, Harmonizome dataset Tahoe Therapeutics Tahoe 100M Perturbation Atlas

Darolutamide perturbation in NCI-H1573 cell line (Tahoe Therapeutics)

Set type: drug perturbation
Association: gene-drug perturbation associations by differential expression of gene following drug perturbation
Measurement: gene expression by RNA-seq

Increased expression (100):
- GPRC5A (G protein-coupled receptor class C group 5 member A)
- FTH1 (ferritin heavy chain 1)
- LMO7 (LIM domain 7)
- EGFR (epidermal growth factor receptor)
- PTPRM (protein tyrosine phosphatase receptor type M)
- THSD4 (thrombospondin type 1 domain containing 4)
- STC1 (stanniocalcin 1)
- DSPP (dentin sialophosphoprotein)
- ERRFI1 (ERBB receptor feedback inhibitor 1)
- LDHA (lactate dehydrogenase A)
- ASPH (aspartate beta-hydroxylase)
- ACTG1 (actin gamma 1)
- ATP1B1 (ATPase Na+/K+ transporting subunit beta 1)
- SCEL (sciellin)
- CAV1 (caveolin 1)
- CEACAM5 (CEA cell adhesion molecule 5)
- CYP24A1 (cytochrome P450 family 24 subfamily A member 1)
- CD55 (CD55 molecule (Cromer blood group))
- CXCL8 (C-X-C motif chemokine ligand 8)
- CPE (carboxypeptidase E)
- AKAP13 (A-kinase anchoring protein 13)
- POTEF (POTE ankyrin domain family member F)
- ANXA2 (annexin A2)
- BZW1 (basic leucine zipper and W2 domains 1)
- CEACAM6 (CEA cell adhesion molecule 6)
- SHANK2 (SH3 and multiple ankyrin repeat domains 2)
- LAMC2 (laminin subunit gamma 2)
- IGFBP5 (insulin like growth factor binding protein 5)
- ATP2B1 (ATPase plasma membrane Ca2+ transporting 1)
- RAPGEF2 (Rap guanine nucleotide exchange factor 2)
- CALM1 (calmodulin 1)
- ARL6IP1 (ARL6 interacting reticulophagy regulator 1)
- GNPDA1 (glucosamine-6-phosphate deaminase 1)
- TES (testin LIM domain protein)
- LPP (LIM domain containing preferred translocation partner in lipoma)
- FNDC3B (fibronectin type III domain containing 3B)
- S100A10 (S100 calcium binding protein A10)
- EZR (ezrin)
- ANXA1 (annexin A1)
- EFNA5 (ephrin A5)
- WASF2 (WASP family member 2)
- SOD2 (superoxide dismutase 2)
- KLF5 (KLF transcription factor 5)
- KRT18 (keratin 18)
- TPM4 (tropomyosin 4)
- ENO1 (enolase 1)
- SDC4 (syndecan 4)
- KIF5B (kinesin family member 5B)
- RNF213 (ring finger protein 213)
- KRT7 (keratin 7)
- NCOA3 (nuclear receptor coactivator 3)
- CTNNA1 (catenin alpha 1)
- TBC1D8 (TBC1 domain family member 8)
- HERC4 (HECT and RLD domain containing E3 ubiquitin protein ligase 4)
- PERP (p53 apoptosis effector related to PMP22)
- AKAP12 (A-kinase anchoring protein 12)
- FNBP1L (formin binding protein 1 like)
- NFKBIA (NFKB inhibitor alpha)
- AHNAK (AHNAK nucleoprotein)
- SLK (STE20 like kinase)
- ELF3 (E74 like ETS transcription factor 3)
- MYL12A (myosin light chain 12A)
- IGFBP3 (insulin like growth factor binding protein 3)
- PHLDB2 (pleckstrin homology like domain family B member 2)
- GRB10 (growth factor receptor bound protein 10)
- DOCK9 (dedicator of cytokinesis 9)
- FLNB (filamin B)
- FAM13A (family with sequence similarity 13 member A)
- BRWD1 (bromodomain and WD repeat domain containing 1)
- AHNAK2 (AHNAK nucleoprotein 2)
- RBM25 (RNA binding motif protein 25)
- CPNE8 (copine 8)
- ANGPTL4 (angiopoietin like 4)
- SLC38A2 (solute carrier family 38 member 2)
- ATP1A4 (ATPase Na+/K+ transporting subunit alpha 4)
- SPTBN1 (spectrin beta, non-erythrocytic 1)
- KRT19 (keratin 19)
- S100A6 (S100 calcium binding protein A6)
- MAML3 (mastermind like transcriptional coactivator 3)
- CAP1 (cyclase associated actin cytoskeleton regulatory protein 1)
- HECTD1 (HECT domain E3 ubiquitin protein ligase 1)
- IGF1R (insulin like growth factor 1 receptor)
- PSD3 (pleckstrin and Sec7 domain containing 3)
- PATJ (PATJ crumbs cell polarity complex component)
- MSN (moesin)
- CTBP2 (C-terminal binding protein 2)
- ACSL3 (acyl-CoA synthetase long chain family member 3)
- RAB27B (RAB27B, member RAS oncogene family)
- MAP3K20 (mitogen-activated protein kinase kinase kinase 20)
- LAMB3 (laminin subunit beta 3)
- NPAS2 (neuronal PAS domain protein 2)
- SPIRE1 (spire type actin nucleation factor 1)
- LAMA4 (laminin subunit alpha 4)
- ARF6 (ARF GTPase 6)
- CAV2 (caveolin 2)
- CMIP (c-Maf inducing protein)
- YWHAZ (tyrosine 3-monooxygenase/tryptophan 5-monooxygenase activation protein zeta)
- EGLN3 (egl-9 family hypoxia inducible factor 3)
- LOC102724023 (glutamine amidotransferase class 1 domain containing 3B)
- EHBP1 (EH domain binding protein 1)

Decreased expression (100):
- GAPDH (glyceraldehyde-3-phosphate dehydrogenase)
- TXNRD1 (thioredoxin reductase 1)
- MT2A (metallothionein 2A)
- NAMPT (nicotinamide phosphoribosyltransferase)
- RUNX1 (RUNX family transcription factor 1)
- HSP90B1 (heat shock protein 90 beta family member 1)
- AGO2 (argonaute RISC catalytic component 2)
- RPLP1 (ribosomal protein lateral stalk subunit P1)
- STAT1 (signal transducer and activator of transcription 1)
- ELL2 (elongation factor for RNA polymerase II 2)
- LANCL2 (LanC like glutathione S-transferase 2)
- TBC1D22A (TBC1 domain family member 22A)
- PHLDA1 (pleckstrin homology like domain family A member 1)
- SEC61G (SEC61 translocon subunit gamma)
- RPL37A (ribosomal protein L37a)
- RPS3 (ribosomal protein S3)
- SLC7A11 (solute carrier family 7 member 11)
- ITGA2 (integrin subunit alpha 2)
- RPS2 (ribosomal protein S2)
- LRP1B (LDL receptor related protein 1B)
- CES1 (carboxylesterase 1)
- JMJD1C (jumonji domain containing 1C)
- HIVEP2 (HIVEP zinc finger 2)
- DNAJC3 (DnaJ heat shock protein family (Hsp40) member C3)
- RPS6 (ribosomal protein S6)
- FTL (ferritin light chain)
- DTNA (dystrobrevin alpha)
- RABGEF1 (RAB guanine nucleotide exchange factor 1)
- RPS8 (ribosomal protein S8)
- GLS2 (glutaminase 2)
- ANKRD12 (ankyrin repeat domain 12)
- NFKB1 (nuclear factor kappa B subunit 1)
- PNISR (PNN interacting serine and arginine rich protein)
- RPL7 (ribosomal protein L7)
- GPATCH2L (G-patch domain containing 2 like)
- TSC22D2 (TSC22 domain family member 2)
- RPS25 (ribosomal protein S25)
- USP53 (ubiquitin specific peptidase 53)
- EIF1 (eukaryotic translation initiation factor 1)
- MCTP1 (multiple C2 and transmembrane domain containing 1)
- RPS12 (ribosomal protein S12)
- NDRG1 (N-myc downstream regulated 1)
- RPL19 (ribosomal protein L19)
- ZNF292 (zinc finger protein 292)
- GBE1 (1,4-alpha-glucan branching enzyme 1)
- RTN4 (reticulon 4)
- ZFAND6 (zinc finger AN1-type containing 6)
- HSPA5 (heat shock protein family A (Hsp70) member 5)
- RPS17 (ribosomal protein S17)
- RPS27 (ribosomal protein S27)
- NDUFV2 (NADH:ubiquinone oxidoreductase core subunit V2)
- TMEM165 (transmembrane protein 165)
- RPL34 (ribosomal protein L34)
- RPLP2 (ribosomal protein lateral stalk subunit P2)
- UVRAG (UV radiation resistance associated)
- PPFIA1 (PPFI scaffold protein A1)
- PPP6R3 (protein phosphatase 6 regulatory subunit 3)
- RPS23 (ribosomal protein S23)
- GSK3B (glycogen synthase kinase 3 beta)
- LOC112694756 (uncharaterized LOC112694756)
- P4HA1 (prolyl 4-hydroxylase subunit alpha 1)
- BLZF1 (basic leucine zipper nuclear factor 1)
- RAD51B (RAD51 paralog B)
- KMT2E (lysine methyltransferase 2E (inactive))
- RPL35A (ribosomal protein L35a)
- RPL17-C18orf32 (RPL17-C18orf32 readthrough)
- JAK1 (Janus kinase 1)
- SPAG9 (sperm associated antigen 9)
- RPL9 (ribosomal protein L9)
- CCNL1 (cyclin L1)
- ANKRD11 (ankyrin repeat domain 11)
- NFE2L2 (NFE2 like bZIP transcription factor 2)
- RPS29 (ribosomal protein S29)
- RBM39 (RNA binding motif protein 39)
- RPL12 (ribosomal protein L12)
- KIAA1217 (KIAA1217)
- NAP1L1 (nucleosome assembly protein 1 like 1)
- PNPLA8 (patatin like domain 8, phospholipase A2)
- RPL4 (ribosomal protein L4)
- ABTB2 (ankyrin repeat and BTB domain containing 2)
- NPTN (neuroplastin)
- GPAT3 (glycerol-3-phosphate acyltransferase 3)
- SLC6A6 (solute carrier family 6 member 6)
- NPC1 (NPC intracellular cholesterol transporter 1)
- RPS19 (ribosomal protein S19)
- NABP1 (nucleic acid binding protein 1)
- RAB7A (RAB7A, member RAS oncogene family)
- PHF20L1 (PHD finger protein 20 like 1)
- ARGLU1 (arginine and glutamate rich 1)
- PUM2 (pumilio RNA binding family member 2)
- FHIP1A (FHF complex subunit HOOK interacting protein 1A)
- MYH9 (myosin heavy chain 9)
- ECD (ecdysoneless cell cycle regulator)
- NUP58 (nucleoporin 58)
- LUC7L3 (LUC7 like 3 pre-mRNA splicing factor)
- DENND4A (DENN domain containing 4A)
- PRKRIP1 (PRKR interacting protein 1)
- TENT2 (terminal nucleotidyltransferase 2)
- GOLGA4 (golgin A4)
- ASH1L (ASH1 like histone lysine methyltransferase)
